Organism: Homo sapiens
Source: Enrichr library RNAseq Automatic GEO Signatures Human
Set type: genes differentially expressed between conditions of a GEO RNA-seq study

Up-regulated or higher (250):
ACOXL, ADAMTS19, ADGRV1, ADM, AEN, AIDA, ANKRD18CP, AOX1, APELA, APOC1, ARG2, ARHGAP45, ARRB2, AUNIP, B3GALT5, B3GNT7, BEND4, BICDL2, BRIX1, BUB1, C13orf42, C1QBP, CALN1, CARD11, CARMIL2,
CBS, CCM2L, CCNA2, CD40, CDC6, CDC7, CDCA5, CDCA7L, CDH3, CDYL, CEBPZ, CELSR3, CENPU, CHST4, CKMT1A, CKMT1B, CKS1B, CLDN6, CNMD, CRIPTO, CRYBA4, CRYBG2, CTD-2311M21.2, CTPS1, CTSV,
CUZD1, CXCL6, CYP2S1, DDIAS, DDX21, DKC1, DLGAP5, DMKN, DNMT3B, DPPA4, DPYSL3, DSCC1, EIF2S2, EIF4E1B, ELOVL5, EMB, EPB41L4B, EPHA1, ERCC2, ETV3L, F11R, FAM124A, FAM131B, FAM220CP, FANCD2,
FANCI, FGF2, FLT1, FOXA3, FOXH1, G3BP2, GABRP, GALNT7, GCNT2, GCSH, GET1P1, GFPT2, GGCT, GLDC, GNL2, GNL3, GPC4, GPR19, GTF2E1, GUCA1A, HAPLN3, HHLA1, HJURP, HMGB3, HRH2,
HS3ST5, HTATIP2, HYCC1, IDO1, INPP5D, ITGB5, ITLN2, ITPR3, JADE1, JARID2, JPH3, KIF20B, KPNA2, L1TD1, LARGE2, LARP7, LCTL, LIN28A, LIN28B, LOC102724560, LPCAT1, LRAT, LRP8, LRRK1, MAD2L1,
MASTL, MFGE8, MGST1, MICB, MID1IP1, MIS18BP1, MTCL1, MUC3A, MYCN, NAE1, NALF2, NAMPT, NANOG, NANOGP8, NASP, NCAPG2, NDC80, NDUFAF7, NDUFV2, NLGN4X, NLN, NR6A1, NUDT1, NUP35, NUSAP1,
ODAD2, OLFM1, OR7E12P, ORC1, ORC3, ORC6, ORM1, PAICS, PCDH1, PDE2A, PDPN, PFDN4, PHC1, PIF1, PIM2, PLK1, PLPP2, PMEL, PMM2, POLD1, POLR3G, POU5F1, PPP4R4, PRDM14, PRIM1,
PRIM2, PRKCG, PRPS1, PSIP1, PUM3, PYM1, RABGAP1L, RAD51AP1, RASGEF1A, RBPMS2, RFC4, RFWD3, RIC3, RIMS2, RP11-277E18.2, RP11-640N20.6, RPL39L, RRAS2, SALL2, SCGB3A2, SCNN1A, SEL1L3, SLC16A1, SLC1A5, SLC29A1,
SLC2A3, SLC7A3, SLIRP, SNRPD1, SNRPF, SNRPG, SNRPN, SORL1, SOX2, SOX3, SPECC1, STEAP3, SWAP70, TARS1, TENT5B, TERF1, THEMIS2, TPST2, TRIM14, TRIM37, TRIM71, TRMT10C, TRNP1, TSSC2, TTK,
TUBA1C, TUNAR, TXLNG, UBE2C, UGP2, UNC13A, UNG, UPP1, USO1, USP44, VGF, VRK1, VRTN, WDHD1, WDR43, ZFP42, ZFP57, ZGRF1, ZNF331, ZNF589, ZNF738, ZNF788P, ZNF90, ZNF93, ZSCAN10

Down-regulated or lower (250):
AC009336.19, ACE2, ACSM2A, ACSS1, ADAMTS1, ADAMTS9, ADGRG1, AGPAT3, ALDH5A1, AMN, AMOT, APOA1, ARHGAP24, ARHGAP29, ARHGAP6, ARHGEF17, ARHGEF28, ATP9A, B3GALT2, BACE1, BBOX1, BCL2, BCRP3, BHLHE40, BHMT,
BIN1, BMI1, BMP3, BMPR2, C1QTNF7, CAPN3, CBLN2, CBX6, CCDC198, CCDC92, CDH11, CDH16, CFH, CHD3, CHMP3, CLCN5, CLEC18A, CLEC18B, CLEC18C, CLRN3, COL1A2, COL3A1, COL4A2, COL5A1, CPT1A,
CRTC3, CSDC2, CTDSP1, CUBN, CUEDC1, CYP1B1, CYP26B1, DAB2, DACH1, DACT2, DDC, DOC2B, DSCAML1, EFNB1, EMX2, ENC1, ENPEP, EPCIP, EPS8, EVC, FBRS, FKBP9, FMO1, FOS, FOXP4,
FREM1, FRMD4B, FXYD2, FZD1, FZD4, GJB1, GLIS2, GLIS3, GPC6, GPD1, GSTM3, H6PD, HAO2, HGD, HGSNAT, HIP1R, HNF1B, HOXA10, HOXA11, HOXA2, HOXA3, HOXA4, HOXA5, HOXA6, HOXA7,
HOXA9, HOXB2, HOXB3, HOXB4, HOXB5, HOXB6, HOXB7, HOXB8, HOXB9, HOXC10, HOXC4, HOXC5, HOXC8, HOXC9, HOXD1, HOXD3, HOXD4, HOXD8, HOXD9, HTR2A, IER5L, IGF2, IGFBP5, IL6ST, INSYN2B,
IQCE, IQCN, ITGB6, ITPRID2, ITPRIPL2, JUN, KALRN, KCNH3, KCNJ16, KCTD12, KIF12, KIF26B, KLF12, KLF3, KLHL1, KLHL13, LAMA4, LRFN5, LRP10, LRRC31, LTBP3, LYST, MAL, MAN1A1, MBNL1,
MBNL2, MCCD1, MEGF9, MGLL, MLLT6, MT1F, MUC20, NBPF14, NBPF9, NCAM1, NDRG1, NFAT5, NFIA, NFIB, NOL4L, NOTCH2NLA, NPNT, NR2F1, NR2F2, OAF, PARD3B, PARVA, PAX8, PBLD, PCDHGB6,
PDGFC, PDK4, PGF, PGM5, PHC2, PIK3R1, PLAGL1, PLEKHG1, PLOD2, PNOC, POU3F3, PRDM11, PRR15L, PYGO1, RAI1, RALYL, RDH10, REV3L, RHOB, RHOBTB1, RIN2, ROBO2, SCN7A, SEMA3C, SEMA5A,
SETBP1, SFRP4, SLC16A4, SLC17A1, SLC22A5, SLC26A1, SLC30A2, SLC34A1, SLC39A5, SLIT2, SMAD3, SMAD9, SMTNL2, SNAP25, SNX29, SPEF2, SPON1, SULT1C2, SYNE1, TBX2, TBX3, TCIM, TET2, TFAP2B, TINAG,
TMEM252, TMPRSS4, TNRC18, TNS1, TNS3, TOM1L2, TRPS1, TSHZ1, TSHZ2, TTC3, USP40, VASH1, VAV3, VSTM4, WLS, WNT5A, WWTR1, ZBED3, ZFP36L1, ZNF316, ZNF395, ZNF467, ZNF503, ZNF703, ZNF704

Set: Trajectories Podocyte Inform Stem-Cell GSE124392 3
Study: GSE124392
